Organism: Homo sapiens
Source: Harmonizome dataset CM4AI KOLF21J CRISPRi Gene Perturbation Atlas
Set type: gene perturbation
Association: gene-gene perturbation associations by differential expression of gene A following perturbation of gene B
Measurement: gene expression by RNA-seq

Increased expression (226):
CFI PKD2L1 KCNJ16 RBM24 DOK2 PARP15 NAPSA KLF1 CCL25 BARX2 AKNAD1 AQP1 LMOD2 INCA1 AGXT2 CACNG3 CFAP107 TPPP FAM3D DNAAF6 OXER1 PI15 UCN PAX9 UCN2
TUBB1 SERPINA12 PLCH2 PAX6 CELA3B PEX13 DDO GNLY TSGA13 TM4SF4 CASP4 GRIA2 IL23R FGF3 FAM9C CHRNA10 TAS2R13 NOD2 CRYGA OC90 PCDH8 NOTUM GADL1 TNIP3 SPINT3
PBOV1 HES2 RPE65 TNFSF13 OR5A1 FAM237A H2BC1 FRG2C TMPRSS3 TRIM31 SPATA31H1 PRDM7 SYT15 ROPN1 HTD2 RAB6D H2BK1 SPAAR MINDY4B ACP4 CFAP276 TEX13C BNIP5 LORICRIN CLEC17A
PGLYRP2 TACR2 ACTL10 OR5H2 HHEX OR2A25 PRB1 SLC22A14 NTRK1 FOXL1 ACOT4 RAB41 SPDYC INSRR KLRF2 TBX5 GDF10 PSAPL1 DAO ITK CD6 CD22 KCNK9 CD244 CGB7
P2RY13 C5AR2 ERP27 AMER3 HRCT1 SLITRK2 KLK12 DCSTAMP CDRT15L2 FUT6 WFDC10A CDH19 MC5R CEBPE KLK15 FNDC8 ENDOU ARR3 RETNLB HHATL CRYBB2 TFAP2A ERICH6B OGFRL1 GOLGA6A
OR13A1 TEX12 SST LEUTX C1orf105 MMP13 CEACAM21 LPO CAPSL NLRP9 IL26 GAS2L2 OR6B1 LAMB3 EOMES GOLGA8K TAS2R43 AKR7A3 TBX1 ITPKA SNTN CGA KCNH3 SYTL5 NT5DC4
MSLN NNMT SPNS3 DLX3 UBXN10 PF4V1 R3HDML XKRX SFTPD AFF1 MSMP OSBPL3 MMP23B BTBD17 CDK5R1 PPP1R11 BORCS7 NOS3 BBS5 TMEM106B PRR14L MYO9A MLXIPL SELENON OLFM2
CRPPA SHISAL1 CX3CL1 CD19 PDCD6IP NT5DC3 RYR1 MBIP MARK3 SLIT1 CEP57 RBM11 ATF7IP DNAJC16 RSPH10B2 EDN3 EPHA2 AP2M1 ASPH DTX4 ARHGAP29 KIAA0753 SLC16A9 SLC35A4 CLIC5
FGF4 NWD1 GSDMA IRF8 HTR6 MYH7B VSTM2A SHE TBXA2R HGSNAT SLC16A10 SYNC TNNT2 RHBDL3 LGALS1 EIF3E RBM47 TLCD4 SLC6A6 PRKCI SNX4 MBD2 CTNNA3 TMEM102 FBXL5
FBXO33

Decreased expression (101):
TNFSF13B, NAP1L5, IL15RA, CD37, LANCL3, FGF10, EBI3, FCF1, ZNF703, CDC20B, BTBD16, OR2A42, AIG1, SPINK6, PTGER2, ZNF98, LGALS4, MYL3, STEAP4, SPAG8, F5, SPEF1, SMIM38, ZC3H11C, AMN,
ADGRD1, RBBP8NL, SERPINB8, LY96, ADAMTS9, ZNRF1, ADAMTS16, EPOR, CAB39L, AGO3, DDX19B, FAM178B, SGMS2, SIRT4, DNAJC11, ZFAND1, MIF4GD, EFCAB12, CLVS1, POMT2, FOXM1, SAPCD2, ARHGEF7, RHBG, GPS1,
DOHH, LONRF2, MYL7, TNKS2, ZNF468, POP5, VCF2, FANCM, DND1, LIX1L, ZNF296, MRPL24, C1QTNF1, CADM4, RPL22L1, PWP2, PSMD4, CRIPT, MCOLN1, STRIP1, CACFD1, MARCKSL1, TRIM41, ZBTB48, CALCOCO1,
S100PBP, NSG2, STRC, ANO3, DPAGT1, UBA5, L3MBTL4, EPHB4, ZNF75A, SLC71A1, NASP, ZNF639, TOR3A, RSPO4, ZNF586, TALDO1, UBA2, ZNF530, RPSA, NEIL2, NOP10, ARPC2, RC3H2, KCNK6, KBTBD3,
TRIL

Gene set: PAWR
PRKC, apoptosis, WT1, regulator. The tumor suppressor WT1 represses and activates transcription. The protein encoded by this gene is a WT1-interacting protein that itself functions as a transcriptional repressor. It contains a putative leucine zipper domain which interacts with the zinc finger DNA binding domain of WT1. This protein is specifically upregulated during apoptosis of prostate cells. [provided by RefSeq, Jul 2008] (NCBI Entrez Gene Database, 5074)
